Clonidine (hydrochloride)_C32
Homo sapiens, Harmonizome dataset Tahoe Therapeutics Tahoe 100M Perturbation Atlas

Clonidine (hydrochloride) perturbation in C32 cell line (Tahoe Therapeutics)

Set type: drug perturbation
Association: gene-drug perturbation associations by differential expression of gene following drug perturbation
Measurement: gene expression by RNA-seq

Increased expression (100):
VGF HIVEP3 ASPH PPFIA4 PITPNC1 GBE1 HSP90B1 FMNL2 PDIA4 MDGA2 CTTNBP2 DST HSPA5 PTK2 SPTBN1 HNRNPA2B1 PRELID2 BACE2 SETBP1 IGFBP5 TBC1D22A ATXN1 AGAP1 AKAP12 HSP90AB1
KIRREL1 ACTN1 PLOD2 NLGN1 ABTB2 IGF1R MYH9 MAML3 CALU PACSIN2 LRMDA PLEC ZMIZ1 NAV1 PARVB AHNAK MAGI2 SND1 HSP90AA1 PFKFB4 ITPR1 RNASE12 SEPTIN9 DYNC1H1 ZSWIM6
MACF1 SAMD4A TLE4 YWHAG KDM3A IFRD1 IMMP2L UBASH3B NEDD4L ZYX RASA3 TTC3 CALR CEMIP2 SDC2 SSBP3 EXOC4 RRBP1 FNDC3B CTBP2 MICAL3 EXT1 FLNB HNRNPH1 LMNA
ZFYVE28 PTPRM NUMA1 GPC6 AFAP1 TANC2 HIVEP2 TIMP3 OSBPL10 NIBAN2 EFCAB13 SYNM SNTB1 ZNF638 RNF213 ANO6 TNIK SMAD3 INTS6 UTRN LARGE1 SPTAN1 LINGO2 NFE2L1 TPR

Decreased expression (100):
GAPDH, FN1, VIM, SERPINE2, ERO1A, PTPN12, TNNC1, IFI16, NAMPT, EGR1, CPEB2, KMT2E, NPC1, RNF145, COL19A1, OXR1, ICAM1, HIF1A, DCT, POTEF, IGFBP3, AHR, CD74, PI15, RTN4,
EPS8, VCL, GDF15, BRAF, MDM2, SERPINA3, A2M, RBPJ, LOC112694756, UBE2H, MTPN, TMEM123, TAGLN2, PHLDA1, ANKRD28, ZNF292, FMN1, MT2A, LUC7L2, EGLN1, S100A6, MAP3K2, SLC25A36, CALD1, RNF19A,
PRKRIP1, SRPK2, CCNL1, FTH1, ACTG1, CDC73, FOSL1, HELZ, PLA2G4A, TMEM87A, RPLP1, DCBLD2, ARPC2, VMP1, RLF, ZNF654, PAFAH1B1, UBE2D3, MITF, KHDRBS1, IL6ST, PNPLA8, WDR45B, CAPZA2, WWTR1,
ARL6IP1, PLCB1, RPS6KA3, NUP58, MATR3, CDH19, GULP1, FOXJ3, RHOBTB3, SYPL1, RAB7A, OSMR, CTSD, REV3L, PABPC1, ZBTB20, WDR43, NFKBIZ, SBF2, RBMS3, NCOA7, SSH1, INPP5F, RHEB, LDHA
